Organism: Homo sapiens
Source: Enrichr library L1000 Kinase and GPCR Perturbations
Set type: genes differentially expressed after knockdown, knockout, mutation or overexpression of the named gene
Resource: https://clue.io/

Up-regulated or higher (300):
A4GNT, ACVR1B, ADRA1A, AGTR2, ALLC, AMELX, AMOT, AP4E1, APOBR, AQR, ARHGAP10, ARHGEF11, ARHGEF7, ARL15, ATRX, ATXN3L, AVPR1A, BAIAP2, BCAT2, BTNL2, C2orf42, C5AR2, CABP5, CACNA1G, CALM2,
CAPN6, CASS4, CC2D1A, CDH4, CDK13, CDK5R1, CDKL5, CEP41, CHRNB4, CLSPN, CLTC, CMKLR2, CNGB1, CNNM1, CPTP, CREBBP, CROCC, CSNK1D, CSNK1G1, CT62, CTAGE11P, CTDSPL, CYP2R1, DAGLA, DDR1-DT,
DGCR2, DHX34, DIMT1, DLGAP1, DLGAP4, DNAJC4, DPF2, DPYSL4, DRD1, DTNB, EDA, EDDM3A, EEF1G, EIF3F, EIF4G1, ELMO2, EXOC6B, EYA3, FAM193A, FASTKD4, FBXO24, FBXO46, FGF12, FKBP15, FKRP,
FOXB1, FOXD2, FUT9, GALR2, GARNL3, GART, GAS8-AS1, GCM2, GDF5, GFOD2, GGTLC2, GKN1, GNB3, GNL3LP1, GOLGA6A, GOLGB1, GP6, GPR135, GPR68, GPX5, GRIK5, GRM8, GSC2, H2BC14, H2BC3,
H3-4, H3C1, H3C12, HAND2, HES2, HMG20A, HOXD13, HS2ST1, HS3ST3B1, HS6ST1, HSF2BP, HTR3B, IFNA2, IL17A, IL3, ITGA2B, ITSN1, JAK3, KCNV2, KDM2A, KDM4A, KDM5B, KIAA0509, KIF25-AS1, KIF3C,
KNL1, KRTAP1-3, KRTAP9-9, LAMB4, LATS1, LCOR, LDHAL6B, LGALS13, LINC01558, LOC100130354, LOC100507164, LOC145678, LOC1720, LOC57399, LOC92249, MADD, MAGEB3, MAGOH2P, MAP3K11, MAPK4, MAPKAPK2, MARCHF2, MARK2, MAX, MBD2,
MECP2, MEN1, MIEF1, MIER2, MLNR, MMP24, MMP26, MRTFA, MTMR8, MTNAP1, MYC, MYCN, MYCNOS, MYEF2, N4BP1, N4BP3, NAA60, NDUFAF5, NEUROG3, NHLH2, NIN, NPBWR2, NPHP1, NRDE2, NRXN2,
NTN3, NUFIP1, NXF1, NYX, OCRL, OPRM1, OR10H2, OR2B2, OR7E19P, OR7E87P, PAPOLB, PATJ, PCDHA2, PCDHB17P, PCDHGA11, PCYT1B, PDE12, PDE6H, PDHA2, PDX1, PFN1, PHAF1, PHKG2, PIK3C2G, PLCB3,
PLCH1, PML, POFUT1, POU3F3, PPIA, PPIAL4A, PRELID3A, PTTG2, PURG, RANBP3, RAPSN, RARS2, RAVER2, RBMXL2, RFX1, RFX3, RFXAP, RNF40, RORB, RPL12, RPL3, RPL7A, RPL9, RPLP0, RPS13,
RPS19, RPS28, RPS3, RPS4X, RPSA, RXFP3, SAFB2, SEMA3D, SIGLEC8, SIRT4, SLC18A3, SLC25A42, SLC4A5, SLC7A5, SMR3A, SNTG2, SNX27, SP3P, SPATA31C2, SPATA31F2P, SPATA6L, STEEP1, STK3, STK38, SUGP1,
SUPT20H, SYCP1, TACR1, TAF7L, TAOK2, TAS2R7, TBCD, TBKBP1, TBX1, TEAD3, TEX12, THNSL1, THRA, TIMM8A, TLE1, TLL1, TLX2, TLX3, TNKS, TONSL, TP63, TPT1, TRIM62, TRPM1, TSKS,
TSR3, TSSK1B, TUBA8, UBC, UBQLN3, UNC45A, USP32, VENTXP1, VHL, VPS45, WDCP, ZCCHC14, ZFP36L1, ZNF174, ZNF391, ZNF41, ZNF440, ZNF444, ZNF484, ZNF609, ZNF749, ZNF771, ZNF79, ZNF80, ZNF813

Down-regulated or lower (300):
ABHD3, ACADS, ACTR1B, ADAM19, ADAP1, ADCYAP1R1, ADGRE3, AKAP6, AMBP, ANGPT4, ANGPTL7, ANKMY1, ARF6, ARFRP1, ARR3, ATAD5, ATF1, BAIAP3, BIRC5, BLVRA, BRCA1, BRF2, BTBD8, BTK, C14ORF56,
CACNA1I, CACNB1, CAMK2A, CAPN10, CCDC15, CCNA2, CCR6, CD22, CD226, CDC25C, CDC27, CDC5L, CDC6, CDK1, CDKN2D, CENPM, CEP43, CFAP410, CFAP74, CHAF1A, CHMP4A, CHRNA10, CHTOP, CIAO1, CLBA1,
CLEC4M, CLOCK, CNKSR2, CNOT9, CNR2, COQ7, CRYGC, CRYZ, CSF2RA, CSPG5, CT55, CTLA4, CYCS, CYLD, CYP2U1, CYREN, DCAF1, DCAF11, DCLK2, DDO, DDX11, DDX28, DEF6, DGKQ, DHRS7,
DHX35, DHX58, DIO3, DKFZP434A062, DLGAP2, DMC1, DNAH3, DNM1, DSCC1, DSN1, DSTNP2, E2F1, ECH1, EFCAB11, EHBP1L1, EIF5, ELK4, EML2, ENOPH1, ENTPD7, ERI2, EWSR1, EXOG, EXOSC9, F2RL3,
FAM66D, FANCA, FASLG, FBXO40, FBXW10B, FCN2, FGF18, FGF6, FLJ20712, FLT3LG, FRMD8, FSHR, FSTL4, GABRR2, GAD2, GLUD2, GMPPB, GPR45, GRIA3, GRM3, GSDMD, GTPBP3, GUCA1B, GZMM, H2AP,
HAT1, HDAC5, HEMK1, HEXA-AS1, HFE, HJURP, HNF4A, HOXD9, HRH2, HROB, IBA57, ICOSLG, IFNA7, IGHG1, IL11, IL22, INE1, IQCH, ITPK1, KCNA10, KCNA2, KCNA3, KCNIP2, KCNJ9, KCNQ3,
KDM3A, KIAA0319, KIFC1, KPNA1, KRT19P2, KRT81, KRT83, KSR1, LAMA2, LCMT2, LGALS14, LIG3, LILRA1, LIME1, LINC00652, LMX1B, LOC79999, LOC81691, LPAL2, LPCAT3, LPGAT1, LRRC23, LY9, LYRM9, MAFK,
MAP4K1, MC3R, MC5R, MED18, MELK, MOCS3, MRPS16, MTA2, MTHFR, MTNR1B, MXD3, MYNN, NCAPH2, NECAB2, NEIL3, NEK11, NFKB2, NME1, NOCT, NR1H4, NRF1, NUDT21, NUP210, NUP88, NUSAP1,
OPRD1, OR1F1, OSGIN2, P2RY1, PCDHGA9, PDHX, PDSS1, PEX12, PHF1, PHF10, PHF24, PHTF2, PIGC, PLK4, PLSCR1, POLD1, POLQ, POP4, POU6F1, PPFIA2, PRKACG, PRKAG1, PRKN, PRR34, PSG11,
PSMB1, PSMC3IP, PTGES3, PTPN6, RAD51B, RAPGEF1, RFC1, RGS14, RGSL1, RHEB, RHOT2, RMDN1, RMND5B, RNF13, S100A1, S100A13, S100G, SCAND2P, SCIN, SEMA3B, SETD6, SKAP1, SLC15A1, SLC25A14, SLC35H1,
SLC39A9, SLC5A5, SMARCC1, SP2, SPACA1, SYT5, TAB1, TAFAZZIN, TBX10, TEX28, THAP1, THTPA, TIAM2, TIMELESS, TINF2, TK2, TMCO1, TMEM121, TMEM212, TMEM97, TMF1, TOE1, TOP3A, TP53TG5, TRBV10-2,
TREX1, TRIM15, TROAP, TTC21B, U2AF2, U2SURP, UCP3, ULK2, USO1, VDAC3, VENTX, VIM, VRK1, WDR48, YIPF4, YJU2, YWHAH-AS1, YY1, ZCWPW1, ZIC4, ZNF215, ZNF280B, ZNF287, ZNF639, ZNF76

Gene set: MAP3K4 knockdown 96h A549
